# IL17C

Organism: Homo sapiens
Source: CM4AI KOLF21J CRISPRi Gene Perturbation Atlas, Harmonizome

Up-regulated genes (247):
ACSM5, ACTL10, ADAM32, ADIRF, ADRB1, AGTR1, AHI1, ALB, AMER2, ANXA1, ANXA2R, ARFRP1, ARHGAP36, AWAT2, B3GNT6, B4GALNT1, BICD1, BMP5, BTN3A2, C22orf31, CALCA, CBLN2, CCDC107, CCDC198, CCL18,
CCNA1, CD177, CD80, CDC27, CDK2, CEACAM21, CGB3, CHAD, CHRNA6, CIB4, CILK1, CIMIP2A, CLEC2B, CLYBL, CMTM1, CNTN3, CNTN6, COL22A1, CRYAB, CTSE, CUL2, CUX1, CX3CL1, CYP2A13, CYP2A6,
CYP4B1, DDX47, DHX9, DIO2, DMP1, DMRT1, DMTN, DNAAF1, DNAJB7, DUOXA1, EDA, EIF2B3, ERAP2, ERICH2, ERRFI1, EXTL1, FAM171A2, FAM228A, FAM90A11, FBXL7, FETUB, FOXA1, FPR2, GABRD, GABRR2,
GAL3ST2, GALP, GATA5, GCM2, GLT6D1, GNAT1, GNG3, GOLGA6A, GOLGA7B, GP1BB, GPR149, GPRC5A, GRIA2, GTSF1, GYS2, GZMM, HADH, HBA2, HDAC5, HGD, HHIPL1, HHLA2, HIC1, HLA-DQB2, HPX,
HTATIP2, IL12RB1, IL19, IRAG2, ITGB7, ITK, KCNA2, KCNH3, KLK2, KLRF1, LAMB4, LBX2, LCP2, LDLRAD4, LGALS4, LOC112694756, LOC124900192, LPAR5, LRGUK, LRRC71, LRRC72, LY6G6D, LY6K, LY6S, MAOA,
MARCHF2, MCEMP1, MCHR1, MDFIC2, MICALL1, MIOX, MKI67, MLC1, MMP1, MRPS18B, MS4A1, MS4A8, MTREX, MYADML2, MYL12B, MYO1C, MYT1L, MYZAP, NEDD8, NLRP6, NPAP1, NPHP4, NPPC, NPR3, NR1H4,
OOSP3, OR10AG1, OR13A1, OR13G1, OR52N1, OR5B12, OSTC, OXT, PADI1, PCDHGA4, PCGF2, PECAM1, PGA5, PGAM4, PGR, PI16, POLR2G, PRDX1, PRH2, PRIMPOL, PRKCG, PROP1, PROZ, PSG1, PSG6,
RECK, REN, RHEX, RHOJ, RRAD, RSPH10B2, SARS1, SCGN, SCT, SDR16C5, SDSL, SELL, SERPINB3, SF3B1, SGCG, SGMS1, SLC28A3, SLC38A3, SLC6A17, SLX1A, SOX1, SPATA31E1, SPDEF, SPHKAP, SPINK13,
SPINK14, SPINK6, SPP2, SPRR2F, SRL, SSBP1, SSTR3, ST6GALNAC2, STRC, SULT1C3, TACR2, TAS2R39, TBX18, TBXA2R, TDRD6, TEKT5, TEX10, TFDP1, TGM6, THEM6, TINAG, TLR8, TM4SF1, TMC8, TMPRSS11F,
TOMM20L, TRPV3, TSPAN19, TSTD1, TTC16, TYR, USP20, USP25, UST, VSTM1, VWA7, VXN, WDFY4, WNT16, YJEFN3, YME1L1, ZACN, ZBP1, ZG16, ZNF443, ZNF556, ZNF804B
